Β-Catenin-Signaling Modulated Androgen Ablation GSE48403 1
Homo sapiens, Enrichr library RNAseq Automatic GEO Signatures Human

Study: GSE48403
Set type: genes differentially expressed between conditions of a GEO RNA-seq study

Up-regulated or higher (250):
AC013461.1, ACACB, ACOT11, ADAM22, ADAM33, ADAMTSL4, ADCY9, AMIGO2, ANKRD33B, ANKRD53, ANO1, ANTXR1, AOPEP, ARHGAP24, ARHGEF25, ARHGEF40, ARL10, ARSI, ATM, ATP1B1, ATP1B2, ATP2B4, BEND5, BEST1, BMERB1,
BNC2, C3orf18, CACHD1, CACNA2D3, CAMK1D, CCDC8, CDC42EP3, CDK18, CEP126, CEP68, CERK, CHODL, CIDEB, CLDN11, CLIP2, CLIP3, CLU, CMYA5, CNRIP1, CNTN1, COL21A1, COL24A1, CORO2B, CPEB1, CPT1C,
CRABP2, CRTAP, CRYAB, CXCL12, CYP2T1P, CYS1, DACT3, DDB2, DIRAS3, DST, DZIP1, EDNRA, EEIG2, EFEMP2, EFNA5, ENO2, EPB41L2, ESR1, EYA1, EYA4, FAM184A, FAM86B3P, FAT4, FAXDC2, FBLN1,
FBXL2, FGD6, FGF7, FKBP7, FLRT2, FLT3LG, FOXF1, FXYD1, FZD7, GFRA1, GLI2, GLI3, GLT8D2, GNRH1, GPC3, GPRASP1, GSN, GSTM2, GSTM4, GSTM5, HAAO, HAS2, HIF3A, HSPA12A, INTS6L,
IQSEC3, ISL1, ISYNA1, JAM2, KANK2, KLHL3, KLHL33, L3MBTL4, LAYN, LHFPL6, LMO3, LPCAT2, LPCAT4, LRFN5, LRRC34, LRRC74BNL, MAMSTR, MAP1A, MAP1B, MAP1LC3B2, MEIS1, MFAP4, MID1, MOB3B, MPZ,
MRGPRF, MROH7, MTMR11, MXRA7, MYO15A, MYOZ3, N4BP2L1, NAV2, NDNF, NFASC, NFATC4, NOVA1, NR2C1, NR2F1, NRM, NRP2, NTRK2, NXPH3, NYNRIN, OGN, OLFML1, OLFML2A, OLFML3, OSR2, PALM2AKAP2,
PAQR8, PCDH10, PCDH18, PCDH7, PCDH9, PDE5A, PDLIM1, PEG3, PGR, PHF1, PHF19, PHLDA3, PIANP, PINLYP, PKIG, PLCD3, PLCE1, PLD1, PLEKHA5, PLEKHH2, PLTP, PMP22, POLR1E, POU2AF3, PPARGC1B,
PPP1R12A, PPP1R3C, PPP4R1L, PRKY, PRNP, PRRT1, PRRX1, QKI, RAB34, RARRES2, RBPMS, RCAN2, REEP2, RGS9, RHOJ, RRN3P1, RUNX1T1, SAMD11, SCD5, SCHIP1, SEC16B, SERTAD4, SETBP1, SGF29, SH3GL3,
SHC4, SHF, SLC16A4, SLC8A1, SLCO3A1, SMAD7, SMARCD3, SOX15, SPMIP4, SSBP2, SSPN, ST8SIA1, STARD9, STING1, STK33, SULT1C4, SV2A, SYDE1, SYNE1, TAF3, TBX19, TCF21, THRA, TIMP2, TMEM200B,
TMEM51, TRERF1, TRIM45, TRIM9, TRIP6, TRNP1, TRPC4, TRPS1, TSLP, TSPAN7, TTC28, TTYH2, TUB, TUBE1, TUBG2, TWIST2, USP27X, WDR19, WFDC1, YPEL4, ZCCHC14, ZFP36L1, ZFP36L2, ZFTA, ZNF177

Down-regulated or lower (250):
ABCC4, ABHD17C, AC004381.6, ACACA, ACOX3, ACP2, ACSL3, ADRB1, AGTRAP, AKR1A1, ALDH1A3, AP1M2, ARF4, ARFIP2, ARSD, ASRGL1, ATP6AP1, BMPR1B, C11orf52, C19orf48P, C1orf116, CALR, CAMKK2, CANT1, CCDC167,
CENPN, CHRNA2, CLGN, CLPTM1L, CNDP2, COPE, COPG1, CORO1B, CORO2A, CPE, CRB3, CREB3L4, CYB561, CYB561D2, DBI, DDOST, DEGS1, DHCR24, DHCR7, DNAJC3, DNAJC5, DPP3, EFCAB12, ELOVL5, ELOVL7,
EMC7, ENTPD6, ERGIC1, ERP44, ESRP1, FAAH, FADS2, FAM174B, FASN, FGL1, FICD, FKBP5, FMC1, FXYD3, G3BP2, GFPT1, GLB1L2, GLB1L3, GLMP, GLUD1, GMDS, GMPR, GNB2, GPR160, GPT2,
GRK2, GUCD1, HERPUD1, HID1, HIPK2, HM13, HMGXB3, HOMER2, HSP90B1, HSPA5, HSPA8, HYOU1, IDE, IDH1, IFRD2, IMPDH1, IQGAP2, IRAK1, JPT1, JPT2, KDELR2, KRT18, KRT8, LAMTOR2, LENG9,
LRIG1, LRRC59, LYPLA1, MANF, MAP7, MAZ, MBOAT2, MCCC2, MIA3, MLEC, MRPL13, MT1G, MTARC1, MTCH2, MYBPC1, MYDGF, NAAA, NANS, NCAPD3, NECTIN2, NEU1, NOMO2, NUDT22, OAZ3, ODC1,
P4HB, PAK1IP1, PAQR4, PASK, PCTP, PDE9A, PDIA3, PDIA4, PDIA6, PDXDC1, PGAP6, PGD, PGP, PHAF1, PLA2G12A, PLEKHB2, PLPP1, PLPP6, PMEPA1, PNKD, PODXL2, POLR2G, PPM1E, PPM1H, PRELID3B,
PRKCZ, PRSS8, PSAT1, PSMD8, PTPRJ, RAB3B, RAB3D, RHPN2, RP4-539M6.19, RPN1, RPN2, SAPCD2, SCD, SCYL2, SEC11C, SEC13, SEC14L2, SEC23B, SEC61A1, SERINC2, SH3GL2, SIL1, SLC22A23, SLC25A10, SLC25A16,
SLC25A20, SLC25A33, SLC2A10, SLC33A2, SLC35A2, SLC39A7, SLC43A1, SLC44A4, SLC45A3, SLC52A2, SLC7A1, SMCO4, SMPD1, SMPD2, SMPDL3B, SNX25, SOCS2, SORD, SPDEF, SPTBN2, SRPRB, SSR4, ST14, STARD3NL, STEAP2,
STEAP4, STK39, STRA13, STT3A, STXBP2, STYK1, SURF4, SYAP1, SYNGR2, TBC1D16, TC2N, TECPR1, TET3, THOP1, TM9SF1, TMED9, TMEM121B, TMEM125, TMEM141, TMEM178B, TMEM254, TMEM79, TMEM87B, TMPRSS2, TMSB15A,
TMTC4, TPD52, TRIB3, TTC39A, TTLL12, TUBB4B, TUT7, UAP1, UGDH, VCP, VPS37C, WIPI1, WSB2, WWC1, YIF1A, YIF1B, YIPF1, YKT6, YWHAG, ZBTB42, ZDHHC12, ZDHHC9, ZNF350, ZNF613, ZNF827
